# Verteporfin_SW 1088

Organism: Homo sapiens
Source: Harmonizome dataset Tahoe Therapeutics Tahoe 100M Perturbation Atlas
Set type: drug perturbation
Association: gene-drug perturbation associations by differential expression of gene following drug perturbation
Measurement: gene expression by RNA-seq

Verteporfin perturbation in SW 1088 cell line (Tahoe Therapeutics)

Increased expression (100):
TOP2A MYH9 AFF1 ARF1 MKI67 TM4SF1 RAB6A ARL6IP1 ECT2 RNF145 DTNA UBE2D3 FOSL1 NBAS TPX2 USP24 APOLD1 PGK1 HMGA1 CTNNA1 SMURF1 TMEM158 CALM2 CASK CALM1
OXR1 DSTN HSPA5 TMED5 IGFBP3 P4HB KLF6 RPL13A HSPA9 ITGB1 CELF1 AFF4 PABPC1 NFAT5 PRELID2 CCNL1 JAK1 NPTN FAM13B MORC3 ZNF292 DARS1 MORF4L2 ANLN KIF18A
RPL5 ZDHHC20 DDIT4 FGFR1 DMXL1 DPYSL2 RYK RAB7A SIPA1L1 KTN1 ARPC1B NCOR1 BACE2 GRB2 RPL27A HMGB2 PPME1 SEPTIN9 RSRC2 IBTK SEC24A MAP3K2 SMC3 CYB5R3 WASL
KIAA1958 ITM2C WWC1 ABL2 DKK3 DEPDC1 ZNHIT6 KMT2A NUCKS1 KDM3A ACTR2 PARP4 LGALS1 PTMS ATP13A3 SNX3 MRPS35 COX4I1 KCNMA1 MARCHF7 PTBP3 HNRNPA3 CSNK1E MMP12 CAMLG

Decreased expression (100):
GAPDH, ZC3HAV1, NDRG1, NAMPT, FNDC3B, COL6A3, AHNAK, FNDC3A, TMSB10, SOD2, CDK6, HYCC1, ELF2, UBC, SDC4, EFNA5, TRIO, PHLDA1, KANSL1, HOOK2, PPFIBP1, RNF24, ANKRD17, UBR5, LOX,
EGFR, H3-3B, SEC31A, SMYD3, GLIS3, SOS1, EXOC4, MAP4K4, BRWD3, SMAD3, ASPH, NRP1, FTH1, ARID4B, GRB10, IFIT2, DSCAM, IMMP2L, RERE, NR3C1, EEF2, CSDE1, ITGA5, CUL4B, RUNX1,
LAMC1, FAF1, ERRFI1, FAM13A, CALD1, IL6, LRBA, ZNF207, HELZ, DYM, ELL2, ESYT2, ANKIB1, COL5A1, ASAP1, METTL15, RAB1A, MACF1, USP34, RASSF8, LONP2, FN1, PPP6R3, PMM2, DENND4A,
NSMCE2, RABGEF1, COL7A1, GIGYF2, P4HA2, TXNIP, SRPK2, KMT2C, KMT2E, OGA, PIBF1, CCNI, CANX, ARHGAP32, RBMS3, AUTS2, POTEF, NKTR, RICTOR, DLG1, CTNND1, B4GALT5, ACAP2, RBM25, CHCHD3
